Gene list: pioglitazone-5930
Species: Homo sapiens
Database: Harmonizome dataset CMAP Signatures of Differentially Expressed Genes for Small Molecules
Set type: small molecule perturbation
Association: gene-small molecule associations by differential expression of gene following small molecule perturbation
Measurement: gene expression by microarray

Increased expression (99):
- LAMA4 (laminin subunit alpha 4)
- SLC30A1 (solute carrier family 30 member 1)
- CDKN1A (cyclin dependent kinase inhibitor 1A)
- PTGER2 (prostaglandin E receptor 2)
- EMP1 (epithelial membrane protein 1)
- ANGPTL4 (angiopoietin like 4)
- CIDEC (cell death inducing DFFA like effector c)
- PML (PML nuclear body scaffold)
- RBPMS (RNA binding protein, mRNA processing factor)
- ZNF710 (zinc finger protein 710)
- SYMPK (symplekin scaffold protein)
- PLIN2 (perilipin 2)
- PLCH1 (phospholipase C eta 1)
- ASAP3 (ArfGAP with SH3 domain, ankyrin repeat and PH domain 3)
- ADAM8 (ADAM metallopeptidase domain 8)
- KDM6B (lysine demethylase 6B)
- AK5 (adenylate kinase 5)
- DUSP2 (dual specificity phosphatase 2)
- EDNRA (endothelin receptor type A)
- PHLDA3 (pleckstrin homology like domain family A member 3)
- DNAH3 (dynein axonemal heavy chain 3)
- RAB33B (RAB33B, member RAS oncogene family)
- RGS4 (regulator of G protein signaling 4)
- TRIM29 (tripartite motif containing 29)
- ABR (ABR activator of RhoGEF and GTPase)
- ELK4 (ETS transcription factor ELK4)
- SLC25A16 (solute carrier family 25 member 16)
- CHST11 (carbohydrate sulfotransferase 11)
- ZNF267 (zinc finger protein 267)
- MYC (MYC proto-oncogene, bHLH transcription factor)
- MAN1A1 (mannosidase alpha class 1A member 1)
- ARHGAP22 (Rho GTPase activating protein 22)
- IL12A (interleukin 12A)
- CACYBP (calcyclin binding protein)
- KCNJ12 (potassium inwardly rectifying channel subfamily J member 12)
- IKZF1 (IKAROS family zinc finger 1)
- ADM (adrenomedullin)
- KLF4 (KLF transcription factor 4)
- RRP1 (ribosomal RNA processing 1)
- SEMA5A (semaphorin 5A)
- NFKBIB (NFKB inhibitor beta)
- AQP3 (aquaporin 3 (Gill blood group))
- FRS3 (fibroblast growth factor receptor substrate 3)
- PPM1H (protein phosphatase, Mg2+/Mn2+ dependent 1H)
- SCN9A (sodium voltage-gated channel alpha subunit 9)
- GFOD2 (Gfo/Idh/MocA-like oxidoreductase domain containing 2)
- ARHGAP26 (Rho GTPase activating protein 26)
- DHRS9 (dehydrogenase/reductase 9)
- ELOVL6 (ELOVL fatty acid elongase 6)
- OGFR (opioid growth factor receptor)
- ACACA (acetyl-CoA carboxylase alpha)
- SUMO1 (small ubiquitin like modifier 1)
- FABP4 (fatty acid binding protein 4)
- ITGB5 (integrin subunit beta 5)
- STK17B (serine/threonine kinase 17b)
- TLN2 (talin 2)
- URI1 (URI1 prefoldin like chaperone)
- NPY2R (neuropeptide Y receptor Y2)
- FAM234B (family with sequence similarity 234 member B)
- BTN3A2 (butyrophilin subfamily 3 member A2)
- SEMA4C (semaphorin 4C)
- HK2 (hexokinase 2)
- LPIN1 (lipin 1)
- RPGRIP1L (RPGRIP1 like)
- POTEKP (POTE ankyrin domain family member K, pseudogene)
- DSCC1 (DNA replication and sister chromatid cohesion 1)
- AKR1C2 (aldo-keto reductase family 1 member C2)
- EFNB1 (ephrin B1)
- CITED2 (Cbp/p300 interacting transactivator with ED-rich tail 2)
- JUN (Jun proto-oncogene, AP-1 transcription factor subunit)
- PPARD (peroxisome proliferator activated receptor delta)
- MAPT (microtubule associated protein tau)
- CSF2 (colony stimulating factor 2)
- TNFRSF21 (TNF receptor superfamily member 21)
- NOL10 (nucleolar protein 10)
- LYPD3 (LY6/PLAUR domain containing 3)
- RAPGEF5 (Rap guanine nucleotide exchange factor 5)
- NFATC3 (nuclear factor of activated T cells 3)
- OAS1 (2'-5'-oligoadenylate synthetase 1)
- HS3ST3A1 (heparan sulfate-glucosamine 3-sulfotransferase 3A1)
- MPP3 (MAGUK p55 scaffold protein 3)
- HMOX1 (heme oxygenase 1)
- PRKCD (protein kinase C delta)
- GK (glycerol kinase)
- EPN1 (epsin 1)
- IL17RB (interleukin 17 receptor B)
- CDH7 (cadherin 7)
- TPST2 (tyrosylprotein sulfotransferase 2)
- IRS2 (insulin receptor substrate 2)
- NOLC1 (nucleolar and coiled-body phosphoprotein 1)
- CHKA (choline kinase alpha)
- IL1B (interleukin 1 beta)
- RHOB (ras homolog family member B)
- PDK3 (pyruvate dehydrogenase kinase 3)
- ATP10A (ATPase phospholipid transporting 10A (putative))
- MYO1B (myosin IB)
- AEN (apoptosis enhancing nuclease)
- PFDN4 (prefoldin subunit 4)
- FYB1 (FYN binding protein 1)

Decreased expression (99):
KCNS1, PARM1, ENTPD7, H2AC16, CLCN2, WFDC2, NABP1, COL5A2, RTL10, SLITRK5, ASPHD1, ETAA1, TXK, F3, PARD6A, PARP3, CACNA2D2, KMT5A, H2AC13, TNFSF15, C1S, ALS2CL, NOL12, EXOSC1, AFF4,
ARID5B, TTC33, RASSF8, MANSC1, PRR15L, FZD8, CD70, OSMR, NDE1, KCTD7, AURKC, GRM4, OLFML2A, MELTF, CCN2, PRB3, GRPR, IBSP, LHPP, SIRAL2, ZNF749, CACNA2D1, ZNF253, ARSJ, CHRDL1,
ADAMTS1, MAGIX, SNRPN, PDGFRL, KRT4, ZBTB38, LPAR4, ALOX12P2, ARMCX4, TANC2, SLC46A3, HOXB2, TRIB2, SULT1A2, IQCC, IL33, PDP1, PLAU, ISL1, MTNAP1, MIR622, KYAT1, SLC68A1, PRR14L, TIMP4,
PRSS8, PLD3, ABI3BP, H2BC4, CTSO, POM121, NRTN, NCS1, GNA15, MMP13, FBXO2, TOP6BL, REM1, WNT7A, C8A, ORAI3, CD1C, NDP, FBRS, GNG4, SLC17A4, RAB36, HDAC11, PLK2
